Set: CHEMBL-399379
Species: Homo sapiens
Database: Enrichr library LINCS L1000 Chem Pert Consensus Sigs
Set type: genes differentially expressed after treatment with a drug or compound
Resource: https://maayanlab.cloud/sigcom-lincs/#/Download

Up-regulated or higher (231):
THBS2, HES1, CDK7, OSR2, SCGB1D2, PLAAT3, SCGB2A2, GDF15, KLHDC2, RBM3, NUPR1, PMM2, PCK2, VTCN1, GTPBP2, TP53, MGP, RPL10, IGFBP4, SCAF8, IGF1, MT1X, AZGP1, P2RX4, CDKN1B,
COBLL1, ZNF451, TIPARP, ESR1, RELB, JUNB, PDK4, PPP1R15A, DEPP1, ETS2, AMOTL2, RAD23B, PPDPF, ATF3, FHL2, EEF1A2, AEBP1, SDC4, ZYX, WDR13, DMAC2L, NEDD9, THBS1, LTF, STC2,
PDAP1, ACTA1, TSC22D3, DDIT3, ZBED2, ZHX2, PDCD4, SPP1, MED13L, TACSTD2, CEBPG, KLHL24, IFT57, MB, GBP1, COX7A1, HSPB6, IGFBP6, NNMT, CTH, INHBB, SLC38A1, MRPS18A, UCP2, HERPUD1,
CADM1, EREG, G0S2, GADD45B, EIF5A, KHNYN, KRT23, BLNK, PELI1, IFITM1, PDGFRL, MCL1, OGA, TXNIP, LRRC41, CD55, IER2, POU2AF1, RGCC, ICAM2, ALDH1A1, KLF3, LRRC17, FOSL2, CIRBP,
SMAD3, ELN, CEP57, CEBPD, PSAT1, GYPC, KRT15, PER1, GOLGB1, KLK10, ELF3, PHGDH, TMEM176B, IRS1, SLC2A10, LEFTY1, RASGRP1, ZFAND1, CTTN, GADD45A, ZNF91, NFKBIA, SOX4, SGK1, ARMCX3,
TCEA1, TSC22D1, CHAC1, IGFBP5, POLD4, WDR45, SCNN1A, DNAJB9, MT1F, GPX4, RHOB, EIF4EBP1, SERPINA3, WSB1, ASNS, ABLIM1, TAF1D, RARRES2, XBP1, ARHGEF2, JUND, EGR1, ABHD11, PXDC1, TRIM22,
POLR3C, FPGS, TMPRSS3, ALCAM, XPOT, ADIRF, GRB14, MTHFD2, MT1E, USP11, LUM, U2SURP, CBS, ARHGAP29, TFF3, MET, CCN2, TNIP1, DHRS3, JUN, KLF4, COG5, ECD, RRAS2, MS4A1,
GAB2, SHMT2, TNNC1, TFF1, MAN2C1, KLF2, DDX21, FILIP1L, KRT14, KRT19, CCNL1, LDB2, PHLDA1, ID4, ARMCX6, VRK2, SLC38A2, USP3, NEBL, ID2, BHLHE41, DDIT4, MAGED2, DUSP1, GOT1,
CITED2, KLF6, CHN2, SLC3A2, IGFBP2, BTG2, IER3, FADS3, NFATC4, CRYAB, ARID5B, APOLD1, ASS1, AREG, SAV1, KLF9, KYAT3, ARMCX2, CXCL2, CLDN3, VWF, TPD52L1, CTSD, SLC39A8, FOSB,
ISG20, COL14A1, DEPTOR, ATF4, MYC, FOS

Down-regulated or lower (247):
ABCC4, ABHD2, ABHD3, ACACA, ACOT7, ACYP1, ADGRA3, AGAP1, AGPAT5, AKR1C3, AKR7A2, ALOX5AP, ANKRD10, AQP3, ARHGAP17, ARL4C, ARL6IP1, ARL6IP5, ATF5, ATMIN, ATP1B3, ATP6V0E2, ATP6V1C1, ATRN, AZU1,
B4GALT5, B4GAT1, BAG3, BICD2, C1S, CANT1, CBR1, CCND1, CCNE2, CCNF, CCR1, CDC25A, CEMIP2, CERK, CHST11, CKLF, CLEC2B, COL4A5, COL4A6, COL7A1, CTSA, CTSB, CTSV, CXCR2, DAG1,
DCK, DEGS1, DIO2, DKK1, DNAJA1, DNAJB6, DTL, DUSP3, DYNLL1, DYRK3, EFCAB14, EFNB2, EGLN1, EIF4EBP2, ENO2, FABP5, FAM162A, FASTKD5, FBXW2, FCGR3B, FDPS, FGFR3, FGL2, FKBP1A, FKBP1B,
FOXO4, FYB1, GAL, GALNT11, GALNT12, GALNT2, GATM, GGH, GLB1, GLIPR1, GNA11, GNG11, GNPDA1, GNPTAB, GNS, GZMA, HDAC1, HEXB, HK1, HMOX1, HPGD, HSPA1A, HSPA2, HSPA8, HSPH1,
IARS2, ICMT, IDH1, IDI1, IL13RA2, IMPA2, JPT1, JPT2, KAZN, KCNAB2, KHDC4, KIAA0232, KIAA0930, KIF20A, LAMC1, LAMP1, LAPTM4B, LBR, LOX, LPCAT1, MACF1, MARCKSL1, MBOAT7, MCM10, MELK,
MEST, MFHAS1, MGAM, MLLT11, MMP1, MNDA, MSRB1, MYCBP, NAA40, NACC2, NARF, NDRG3, NPC1, NPTN, NT5DC2, NUP210, OPN3, OSTM1, OTULINL, P4HTM, PARP1, PCGF3, PCNA, PCOLCE2, PEPD,
PFKP, PGAM1, PHTF2, PIGG, PIP5K1B, PLA2G15, PLAT, PLBD1, PMP22, PNMA1, PNP, PODXL, POLR1D, POLR3K, PPP1R3C, PRDX1, PRDX4, PRKCA, PRKCB, PRRC2B, PRTN3, PSCA, PTP4A2, PTPRE, PTPRN2,
PXMP2, QSOX1, RAB31, RAB5IF, RALGPS1, RASSF2, RCN2, RNASE2, RPA1, RPS6KA1, RRM2, RSRP1, RTN3, RXRA, S100A9, S100P, SCD, SCPEP1, SDC3, SEMA4D, SERPINB3, SERPINB4, SERPINI1, SKP2, SLBP,
SLC18A2, SLC20A1, SLC22A4, SLC23A2, SLC25A44, SLC39A14, SLC4A4, SLC9A6, SNRNP25, SOX9, SPCS1, SPEN, SPOCK1, SPRED2, SPRY4, STC1, STMN1, STX3, TCN1, TEX2, TGFBI, TGM2, TM4SF1, TM9SF2, TMEM106C,
TMEM14A, TMEM158, TMEM164, TNFSF10, TPPP3, TRAPPC3, TRIM14, TSKU, TUBB3, TUBB4B, TXN, TYMS, UBE3C, UBN1, UBR7, UNC119B, UXS1, VGLL4, WDR37, WSB2, ZC3HAV1, ZMIZ1
